# Cd28 Alternative Activated Cd4 GSE135118 1

Organism: Homo sapiens
Source: Enrichr library RNAseq Automatic GEO Signatures Human
Set type: genes differentially expressed between conditions of a GEO RNA-seq study

Up-regulated or higher (250):
CLMB, DENND6A, ARHGEF18, ACVR2B, DHRS1, DGCR2, LL22NC03-24A12.9, TCEA3, MSX2P1, PDGFD, TGFBI, VIPR1, KLF3, SPIN3, PLCD1, YPEL1, RP11-644F5.10, DNAAF9, HPCAL4, RIPOR2, SNAI3, IL17RA, IQSEC1, AHNAK, DGAT2L7P,
MTURN, CDC42SE1, HTR7P1, HDAC11, CITED2, ZFP36L2, ZNF792, CLXN, TSPAN18, TESMIN, P2RY8, SUSD3, UXS1, C14orf132, CD3G, PBXIP1, VSIG1, TMEM107, SLC25A45, VILL, SCNN1A, TRMT2B, SLC27A1, THA1P, DRC2,
TKTL1, ATP8B2, FAM78A, TRAPPC14, STARD5, ZNF512, PCYOX1L, LRP1, ACKR3, SFRP5, CSF1R, C22orf15, C16orf86, AK5, HKDC1, C11orf21, CNPY4, C1RL, AQP3, SFXN3, TBC1D10C, PCYOX1, ANTXRLP1, CYB561D1, CDH23,
TSC22D3, RIN3, GLRX, TRAM2, NDRG1, PAQR8, SUN2, LZTS2, CRTC1, PACSIN1, RNF125, LDLRAP1, THEM4, SBK1, TXNIP, FRAT1, LAMC3, GPR150, SLC16A10, SCRN2, CYTH4, XCR1, ACCS, SLC14A1, CDC14B,
STMN3, LGR4, IFFO1, CAMK2G, RP11-949J7.8, GP5, GDPD5, BBS1, ANO8, EPPK1, RAP1GAP2, RPSAP46, IGHV1OR15-1, RCSD1, TIPE2, MINDY1, INPP4A, SOWAHD, MCHR1, TTC16, NMT2, EFHC2, THEMIS2, WNT7A, GPR146,
NSG1, CTD-2207O23.3, SSBP2, PGPEP1, CD14, FITM2, TMEM169, RAB37, PYCARD, FCGRT, ST6GALNAC1, RASA3, KCTD7, DSC1, SNX18, AFAP1L2, EFNA1, CAPN2, AMIGO1, NEFL, CAPN5, NHLRC4, CTB-33G10.1, GIMAP6, CARNS1,
CDC25B, GLG1, TTC9, TRIB2, SLC16A5, MARCHF9, AP000580.1, SLC8B1, AC004985.12, SORL1, NRBP2, TOB1, CTB-133G6.1, EPHA4, KLHL3, MEGF9, NPTXR, S1PR4, KLHL22, SETD1B, STK38, PLEKHA8P1, SNN, BIN2, SFI1,
IL10RA, SMAGP, PGBD2, MMP11, FBXL16, ALDH3A2, CASTOR1, CA5B, C16orf54, SPTBN1, SLC5A2, MLLT11, EVPL, TMC6, HACD4, LFNG, SIGIRR, ANXA9, SELPLG, CFP, AC019206.1, STBD1, RPL13AP3, TMEM45B, APH1B,
LAIR1, NATD1, PLA2G6, SULT1B1, KDF1, MSX2, ECRG4, HS3ST3B1, ZNF467, MIGA2, CD300LB, GPA33, KRT2, RP11-294C11.4, FXYD2, IL6R, TMC8, NOL4L, RNASET2, SGSH, ACSL6, ARHGEF11, LINGO3, PRRT1, AXIN2,
PPARD, PLEKHB1, MFGE8, ACACB, TECPR1, MAFB, ANKRD13D, FOXO4, TSPAN32, CD52, SCARB2, TMEM198B, MAP2K6, MYZAP, CTSF, EPHX2, SEMA6C, EPHA1, RIN1, NAAA, DCHS1, TRAF3IP3, PPM1N, PLEKHG3, ATG9B

Down-regulated or lower (250):
AARS1, ABCF1, ABCF2, AC006011.4, ADO, AEN, AFDN, AGFG1, ALG8, ANGPTL6, APLP1, ARF4, ATF3, ATF4, ATF5, ATG101, B4GALT5, BACC1, BCL2L1, BCL3, BCL6B, BHLHE40, BOP1, BTG3, BYSL,
BZW2, C1orf216, CA2, CALR, CARS1, CBLN3, CCL20, CCL4, CCNB1IP1, CCND2, CD80, CD83, CDC42EP2, CDKN1A, CH25H, CHAC1, CISH, CLIC4, CMC2, CREM, CRMP1, CTTN, CTU2, CYCS, DAZAP1,
DCUN1D5, DDX21, DDX31, DDX39A, DNAJB11, DNAJB5, DUSP2, DUSP5, E2F6, EGR1, EGR3, EIF1, EIF2S1, EIF2S2, ELOC, EMC7, ETF1, FAM177A1, FAM241A, FFAR3, FOSB, FOXK2, FSCN1, FUNDC2, GADD45G,
GARS1, GFI1, GLIS2, GNA15, GOT1, GPATCH4, GPR137, GPR84, HBEGF, HERPUD1, HM13, HNRNPC, HNRNPCP2, HOXB9, HSPA5, HSPA9, HUS1B, HYOU1, IARS1, ICAM1, IER3, IER5, IL13, IL15RA, IL17A,
IL1A, IL22, IL2RA, IL2RB, IL36R, IL4I1, ILKAP, IMMT, IRAK2, IRF4, JUN, KCMF1, KDELR2, KDSR, KIF9, KLC2, KLHL5, LAYN, LTA, MAFG, MANF, MAP3K8, MARS1, MB21D2, METTL2B,
MFSD2A, MIDN, MRPL14, MRTO4, MTHFD1L, MTHFD2, MYDGF, N4BP3, NDFIP2, NDUFAF4, NETO2, NFKB1, NFKB2, NFKBIA, NFKBIB, NFKBIE, NIP7, NIPA2, NME1-NME2, NOCT, NOLC1, NOP14, NR4A1, NTN1, NTRK2,
NXT1, OSM, PDCD2, PDCD2L, PDIA6, PFDN2, PIM3, PLAT, PMAIP1, PNO1, POMP, PPAN, PPP1R15A, PPRC1, PRDX1, PSAT1, PUS1, PUS3, PYCR1, RAB11FIP1, RAD1, RBM3, RCL1, REEP2, RELB,
RGS16, RHEB, RIOK1, RP11-211G3.2, RP11-345J4.5, RP11-613M10.9, RPIA, RPL38P4, RPS10-NUDT3, RRAD, RRP12, RRS1, SAMD14, SDC4, SDF2L1, SEC11C, SEC23B, SEC61B, SELENOK, SELENOS, SEMA7A, SESN2, SGK1, SIAH2, SIPA1L2,
SLC16A9, SLC1A5, SLC25A33, SLC35B1, SLC3A2, SLC41A2, SLC6A9, SLC7A1, SLC7A11, SLC7A5, SLC9B2, SMN1, SOCS1, SPAG1, SPHK1, SPRED2, SRF, SRPRB, STARD3NL, STAT3, STAU1, STX11, SYNJ2BP-COX16, TARS1, TEAD1,
TEX19, TFG, TIMM44, TMEM70, TMPRSS6, TNF, TNFRSF12A, TNFRSF18, TNFRSF4, TNFSF14, TRAF2, TRAF3, TRAF4, TRMT6, TRMT61A, TXN, TYMP, ULBP2, UTP4, VMP1, WARS1, YARS1, YKT6, YRDC, ZNRF3

Study: GSE135118
